Benproperine (phosphate)_LOX-IMVI
Homo sapiens, Harmonizome dataset Tahoe Therapeutics Tahoe 100M Perturbation Atlas

Benproperine (phosphate) perturbation in LOX-IMVI cell line (Tahoe Therapeutics)

Set type: drug perturbation
Association: gene-drug perturbation associations by differential expression of gene following drug perturbation
Measurement: gene expression by RNA-seq

Increased expression (100):
NAMPT, NUP58, UGCG, RAD23B, IFIT2, SOD2, ZFAND3, CD109, ERBIN, HNRNPA3, TFG, LUC7L2, ABI1, TMEM123, UBQLN1, SMAD3, PLK2, VAPA, MYO6, MCTP1, YWHAZ, KLF6, ATP13A3, CASC3, TRA2A,
ACTR3, PAPOLA, TSC22D2, TOP2B, TBL1XR1, STAM, WDR43, WAC, DHX15, USP12, CTNNB1, YME1L1, PPP2CA, BTAF1, IFIT3, HDIP1, RNF145, POU2F1, NFKBIZ, EPS8, BBX, HBP1, BMPR2, SERINC3, PATL1,
PMAIP1, PAWR, RO60, SQSTM1, EREG, CAPZA2, YWHAG, BDNF, UBE2E3, FXR1, IFIT1, SUCO, SMG7, PPM1A, TNPO1, SAMD9, HDAC2, STT3B, EED, TXNRD1, ROBO1, TNRC6A, LARP4, HDAC3, RBM7,
MAP4K5, CD164, PSMD14, COLEC11, CUL3, CEP83, MED13L, NDC1, ETV5, BHLHE40, HIF1A, DR1, NFKBIA, PTEN, HNRNPH3, BCAR3, SERINC1, SRFBP1, SCD, CRY1, SCAF4, INSIG1, ARL5B, RPS7, FBL

Decreased expression (100):
VIM DTNA EFNA5 EXT1 AKAP12 SLC8A1 GAPDH ADAMTS6 HSP90B1 RPS6 SAMD3 TMSB10 PLOD2 NDRG1 ASPH RUNX1 ABL2 PRKG1 KIAA1549L LIMCH1 TRIO CALD1 PHACTR1 TEAD1 KIAA1217
SIPA1L3 CDH13 NAV1 PTMA PRKCE NALF1 PTPRD NABP1 MMP12 TPT1 JMJD1C GPC6 IGF2BP2 PABPC1 PBX3 HMGA2 ENKUR AGAP1 USP34 ACTG1 LSAMP GBE1 RBMS3 RPL37A RPS19
MYO10 PLEKHA5 MT2A KDM4C NAP1L1 HDAC9 SDCCAG8 APBB2 RPS8 DSCAM MAPKAP1 RPL23 FMNL2 PTPRG SMURF2 P4HA1 C2CD2 SAMD4A DST RPS12 RPL26 ERRFI1 KCNMA1 NF1 PRELID2
ZNF804A NTM MARCHF4 PKM P4HB SBF2 CALM1 SSH2 SP100 PTK2 SRGAP1 TRPS1 KCNQ5 LDHA EIF4G3 SASH1 KTN1 RPL5 ARHGAP18 RPS3 GLS2 SPATS2L YEATS2 DOCK4 MAP3K20
